# CHEMBL2397099

Organism: Homo sapiens
Source: Harmonizome dataset DeepCoverMOA Drug Mechanisms of Action
Set type: drug perturbation
Association: gene-small molecule associations by differential expression of gene following small molecule perturbation
Measurement: protein expression by mass spectrometry

High expression (99):
ZNF354B ZNF714 PLEKHG2 SLC4A3 N4BP3 DDTL CYP24A1 TRIM29 METTL22 B2M RPS29 TMC6 KALRN DNAH14 ZBTB3 RNF115 STYK1 MINDY2 POP4 RHOT2 DKK1 ERGIC2 ZBED8L BRWD3 PEX1
ZC3HAV1L VPS37B DUOX1 MLLT3 AZGP1 MEX3C ARHGEF19 ALPK3 ABHD4 SEMA4G MZT2B CSNK1D STX1A PRELID3B HIPK1 RPA2 NEIL1 STEEP1 RIBC2 KMT2B FBXW8 PIR TMED3 COQ4 SLC35F3
XDH RRAGC CYP51A1 CCAR2 GGT1 SHPRH ATP6V1F TSN SERPINC1 TFDP2 PKHD1 ASB3 ZNF768 TMEM98 ATE1 SLF2 NECTIN3 SLC1A3 BRCC3 TRIM28 PSMA8 ZNF566 COPS7A MCM9 ENPP5
H2BC18 RPS21 ITPR2 ARHGAP18 NUS1 ZBTB38 KLHDC8B TBL1XR1 TEAD2 UBXN2A TMEM11 TMEM209 CTSB YBX3 GPRC5C ZNF707 LMCD1 NR3C1 RPL14 CUBN SLC3A2 CNBP TRAFD1 DHDDS

Low expression (100):
COL11A1, TUFT1, EPDR1, PRR3, FDXACB1, PAG1, ANKRD22, ZFP37, ABHD15, TOR2A, TRAIP, ZNF319, LRRC46, ECHDC3, ENC1, JMJD4, FANCF, ATF3, MRAS, SNRPF, IGFBP6, SELENBP1, FSIP2, GRHL1, GREB1,
ERCC6, ACVR1B, CPPED1, ZNF775, COL14A1, SLC29A2, CLN8, TIGD2, ZNF14, SNX13, DENND3, CEP72, ZDHHC3, LRRC8B, ZFP36, WDR5B, ZNF555, TTN, ONECUT3, FBN3, NAA38, CHRD, ARHGEF4, ZFAND3, VGF,
RNF145, DNAAF9, PIGW, CPE, ABLIM2, OSBP2, LTBP4, CD22, R3HDM4, ZC3HAV1, MSMO1, ZNF101, FAM222B, CLCN5, FABP6, SUPT7L, RABIF, HMGCS1, KDF1, MEST, EGR1, SPRYD7, IER3IP1, LYRM7, AKT1S1,
RPL37, TOR4A, COQ10B, RASSF1, ZFP1, ERICH5, DNPEP, NBEAL1, REEP1, POLR2I, IRF2, ELOB, KCTD21, FBXL15, MTRF1L, UBQLN1, PIP5K1A, CIB1, APBA3, FGFR1OP2, HNF4A, DOLPP1, STEAP3, RCE1, AZI2

Link: https://pubchem.ncbi.nlm.nih.gov/compound/4575073
